Set: Antipyrine-1500 mg/kg in CMC-Rat-Kidney-3d
Species: Rattus norvegicus
Database: Enrichr library DrugMatrix
Set type: genes differentially expressed in rat or human cells and tissues after a compound
Resource: https://ntp.niehs.nih.gov/drugmatrix/

Up-regulated or higher (324):
Rida, Upb1, Cs, Glod5, Tmem256, Fabp4, Gchfr, Banf1, Nat8f3, Pdcd6ip, Mrpl15, Ndfip1, Gstt3, Pyroxd2, Glrx3, Bkgd, Psma2, Depp1, Gamt, Abhd17c, Cdc50a, Prodh2, Atp6v1a, Ndufv2, Ciao2a,
Thnsl2, P4hb, Nifk, Dohh, Nme2, Akr7a3, Gsta2, Akt2, Dnpep, Psmc2, Tmem183a, Tnfsf12, Retsat, Fmo3, LOC103690178, Uso1, Trir, Pnpla2, Oplah, Cd36, L3hypdh, Osgin1, Agxt2, Slc25a4, Ctsf,
Ciao2b, Emc2, Atp6v1f, Hnrnpm, Cops4, Dlat, Ehd1, Ubl3, Gpx3, Adora3, Hp, Fbxw5, Fgf9, Abcb6, Timm10, Cryz, Fbxl5, Marchf6, Ptgds, Nit2, Echs1, Tfrc, Pfdn1, Mtmr6, Cryab,
Bcap31, Hspa8, Rbp1, Hrg, Timm23, Rpl23, Ahcy, Popdc2, Tgoln2, Acsl3, B3galnt1, Stard10, Ywhae, Rab29, Folr1, As3mt, Atp5mc2, Akr1b15, Uba2, Gnmt, Hspa5, Ncbp1, Ltap1, Alb, Fos,
Plekhb2, Cox7b, Pnpt1, Rbbp7, Sult1e1, Pgrmc1, Pfdn5, Cyp3a23-3a1, Park7, Gstm1, Gsta3, Slc15a1, Mtx2, Cmpk1, Rpsa, Erlin1, Zfand6, Scoc, Thap3, Plpbp, Crb3, Ndufs2, Ndufb8, Crym, Nlgn2, Tmem150a,
Slc3a1, Ran, Pbld1, Tarbp2, Prodh1, Grhpr, Cog2, Arl6ip5, Iah1, Rab11fip3, Nipsnap1, Golga7, Dhtkd1, Psmd12, Cdo1, Zc3h15-ps3, Tspan3, Plpp5, Prelid1, Pex5, Psmb7, Sdhd, Sod2, G0s2, Cth,
LOC685548, Hibadh, Phb2, Tomm20, Mrps7, RGD1565157, Sat2, Sub1, Derl1, Snx2, Cd48, Ren, HIAT1, Fbxo22, Cct2, Ogt, Mccc1, Aldh6a1, Psat1, Cstb, Ca2, Mpc1, Pck1, Galnt11, Serpina3c,
Ankrd10, Fxyd2, Atp5f1c, Tbca, Echdc2, Fmo1, Rfk, Prdx1, Dram2, Cept1, Suclg1, Psmb4, G3bp2, Rps17, Acsl1, Zfp36l1, Mat2b, Tmem135, Hsd17b10, Arl2bp, Hadh, Aspa, Hypk, Commd9, Uqcrc2,
Acy1, Slc3a2, Mrpl53, Txndc15, Adtrp, Tmem116, Ermp1, Bsg, Fastkd2, Acaa2, Cd63, Sdhb, Cyp2c6, Fn3k, Defb1, Hikeshi, Col4a5, Dusp11, Slc22a1, Akr1a1, Vegfa, Sephs2, Gdi2, Lamtor2, Ugdh,
Ddc, Mcrip2, Tst, Mrps23, Acox1, Chpt1, Gsr, Slc25a45, C1galt1c1, Pef1, Hprt1, Brk1, Fads1, Rhoc, Paics, Mrps30, Timm13, Fbp1, Kgd4, Ftcd, Auh, Tmbim6, Tpt1, Sypl1, Slc37a4,
Acaa1b, G6pc1, Smagp, Retreg1, Cope, Kcna2, Chmp5, Acly, Sult1a1, Mif, Mcee, Dlg1, Klk1b3, Cpeb4, Cmbl, Use1, Ndrg1, Cidea, Tfam, Atp6v0e2, Tmem223, Ankrd13c, Atp6v0b, Fahd2a, Mrps33,
Hadhb, Tprkb, Ctsd, Gstp1, Pah, Psme4, Adh1c, Tm9sf2, Acp5, Rps20, Sccpdh, Pacc1, Chchd3, Sft2d1, Dnaja2, Sult1c2a, Lamp2, Ptcd3, Snrnp27, Glyatl2, Tprg1l, Emc10, Naxd, Acads, Ldhal1,
Ephx1, Decr1, Slco1a8, Acat1, Luc7l2, C5h1orf210, Trim35, Dcxr, Jun, Ak3, Atp5mc1, Tmem205, Rbis, Cyp2e1, Rnase4, Mgst1, UGT1A6, Lypla1, Ggh, Acsm2, Tagln2, Selenof, Atp5f1a

Down-regulated or lower (276):
Rpl29, Tgm2, Bckdk, Pgk1, Prph, Calm2, Rps19, LOC100910973, Sptbn1, Pklr, Furin, Cdh1, Epcam, Minpp1, Rps6, Puf60, Ddx6, Rps8, Pdia3, Arf4, Slc6a18, Gng13, Hsbp1, Btf3, Prlr,
Txn1, Cltrn, Ccni, Nedd8, Rab17, Ppp1r1a, Plac8, Anp32a, Slc25a10, Zbtb7a, Tmem50b, Tns1, Mrfap1, Bckdhb, Srsf5, Cox14, Abca2, Col4a1, Bri3, Ivns1abp, Stmn1, Sparc, Slc22a2, Prxl2b, Entpd4,
Rpl39, Pts, Sod1, Plau, Atrnl1, Agpat1, Stt3b, Igfbp5, Cxcl10, Abhd14b, Clcnka, Cd74, Comt, Rps3a, Tsc22d1, Atp6v1c1, Eps8, Cbx6, Espn, Nudt4, Pgam1, Lrp2, Rras2, Cfl1, Cx3cl1,
Tagln, Txnip, Zeb1, Nrep, Septin9, Cela1, Sert1, Tubb5, Spp1, Atp2b1, Klf9, Gnb1, Cux1-ps1, Fth1, Btg2, Ywhah, Myh9, Mrps16, Ltbp4, Vdac2, Fcgrt, Ube2b, Mgll, Grn, Rpl32,
Kiaa1191, Glul, Swi5, Apoo, Atp5po, Cox5a, Prdx2, Egf, Cpd, Pabir1, Plcg1, Tyrobp, H1f0, S100a4, Srrm2, Anpep, Macroh2a1, Tln1, Cycs, Rpl10a, Calb1, Csde1, Mbd3, Sf3b2, Rps11,
Trak1, Cisd1, Eef2, Tsc22d4, Timm8a1, Ibsp, Immt, Osbpl9, Clp1, Rbbp6, Slc19a1, Rps15, Rpl21, Aadat, Guk1, LOC100125365, Usp2, Fbln5, Dsp, Ppp2r1b, Oxa1l, Jpt2, Septin4, Eci3, Acss2,
Dpp4, Sec11a, Eif4g2, Bzw1, Prkar2a, Tpcn1, Nherf1, Agrn, Itpa, Atp6ap2, Tff3, Cyp51, Gucy1b2, Pecr, Kmo, Slc25a3, Npc2, Dio1, Smad5, Chst10, Palm2akap2, Lrpap1, Psma4, Spon1, Scnm1,
Serping1, Psmg1, Ap2m1, Amfr, Nptxr, Dynll1, Hspe1, Ppp2ca, Slc39a8, Nomo1, Hspb6, Ubl4a, Nme1, Pkig, Taldo1, Igsf11, Nid2, Araf, Slc17a5, Stard7, Acta2, Tceal9, RGD1561181, RT1-Da, Wbp2,
Ddx27, Haao, Rpl12, Pcolce, Msrb1, Kmt2b, Adss2, Psmd2, Tmlhe, Slc25a30, Col6a3, Spp2, Ube2z, Mtch2, Snw1, Tcp1, C18h18orf32, Atp5pb, Pttg1ip, Pxmp4, Ip6k1, Stmp1, Sumo3, Flna, Smpd1,
Dao, Nit1, Dusp7, Ccdc47, Thap4, Nedd4l, Plpp3, Trim28, Nisch, Rad23b, Dpys, Aif1, RGD1564906, Tmem252, Cxcl12, Atp6v1h, Lamtor1, Anxa5, Sfrp2, Eef1b2, Coa5, Cotl1, Bach1, Ndufb10, Gadd45a,
Umod, Copz1, Kank1, Krt7, Rpl6, Stat3, Atf3, Mgat3, Trappc2, Ldha, Hbs1l, Calm3, Rack1, Lgals3bp, Atp1b1, S100a1, Tnc, Rab5if, Pnrc1, S100a16, Hao2, Gatm, Akr1b1, Slc6a8, Ndufb11,
Nfe2l2
